Organism: Homo sapiens
Source: Harmonizome dataset NIBR DRUG-seq U2OS MoA Box Gene Expression Profiles
Set type: drug perturbation
Association: gene-drug perturbation associations by differential expression of gene following drug perturbation
Measurement: gene expression by RNA-seq

Increased expression (39):
RPLP2, SELENOW, LGALS1, BLVRB, FAU, UBC, PSMA7, RPSA, SPCS1, RPL18A, RPS21, RHOG, RPS18, RPL31, S100A6, TOMM5, COX6A1, RNF181, ADGRA1, NDUFS8, S100A9, PSMB3, YWHAB, ROMO1, RPL37,
RPS7, POLR2I, C19orf33, TMSB10, RPS26, RPL38, PFDN2, GADD45GIP1, FAHD2A, NDUFS7, RPS27, APEH, RPL7A, DDIT4

Decreased expression (16):
- POTEF (POTE ankyrin domain family member F)
- GRN (granulin precursor)
- PPM1G (protein phosphatase, Mg2+/Mn2+ dependent 1G)
- ATP6V0C (ATPase H+ transporting V0 subunit c)
- ESYT1 (extended synaptotagmin 1)
- SAV1 (salvador family WW domain containing protein 1)
- ATP6AP1 (ATPase H+ transporting accessory protein 1)
- DNAJC11 (DnaJ heat shock protein family (Hsp40) member C11)
- VPS72 (vacuolar protein sorting 72 homolog)
- ATG7 (autophagy related 7)
- REXO2 (RNA exonuclease 2)
- NFKBIA (NFKB inhibitor alpha)
- HNRNPA2B1 (heterogeneous nuclear ribonucleoprotein A2/B1)
- SFTPA2 (surfactant protein A2)
- UBAP2 (ubiquitin associated protein 2)
- CALB2 (calbindin 2)

Gene list: BA-60-DR11_10uM
Dose=10uM, Scd1-IN-1, SCD inhibitor targeting SCD (Novartis, 25154387)
Link: https://pubchem.ncbi.nlm.nih.gov/compound/25154387
